Organism: Homo sapiens
Source: Harmonizome dataset LINCS L1000 CMAP Chemical Perturbation Consensus Signatures
Set type: small molecule perturbation
Association: gene-small molecule associations by differential expression of gene following small molecule perturbation
Measurement: gene expression by L1000 assay

Increased expression (281):
N4BP2L2, ANO3, TMEM50A, RPL21, RYR2, KCNB1, LRRC49, SLITRK2, SDS, ACTL8, CLPX, GPATCH2L, MARF1, ZNF200, MAPK1, ACSL6, IFT74, CDH10, LINS1, JADE3, CEP76, ZNF75D, ZSCAN32, OSBPL2, PIAS1,
GRIN2B, GARS1, PDCD4, SERINC5, MYOM2, ZNF510, PIK3R3, CCDC121, VGF, BRCA2, TKTL1, HAUS6, AGO4, LTN1, NOL4, BANP, ATP6V1E1, MARK3, HGFAC, TRPS1, DHRS2, GLA, STC1, EPHB4, LONP2,
DGKB, OSBPL8, SPAG1, KCND2, MICAL3, RPL23A, ZBTB3, FAM186A, TAX1BP1, IRF2, AP4E1, MCM3AP, ASB7, ORC6, LRP2BP, MTM1, GLS2, CEP55, KLHL20, RMND5A, SNRK, TMOD2, KIF24, SEMA3E, NSUN3,
IPO13, NDUFA6, GOLGA6A, PRDM10, ZNF675, MPPED2, MTNAP1, ETFDH, LOXL3, GREB1, ADAP1, MED14, TSGA10, HRK, EGR4, RNF41, HTR4, NEMP1, DMP1, FMR1, CADPS2, CROCCP2, DENND4C, VPS54, MOBP,
NFE2, RWDD2A, ZNF10, DNMT3L, USP53, CNOT1, PFKFB3, SUV39H2, PI4K2A, HIC2, GPRASP3, MPHOSPH8, TESK2, IL13RA1, CHCHD7, GLB1L2, KCNAB1, GPR6, ZMYM5, BRWD1, STC2, MNS1, RGS20, SEC61G, NPL,
GPR88, ORC5, PROSER1, ADCY10, MC3R, USP2, SCN1A, PDE10A, GCLC, DAP3, SNX10, HS2ST1, ZNF529, ZBBX, MATCAP2, SNX27, MMP16, ATXN1, VPS4B, UFD1, FAM169A, TUT7, LRIF1, CCR4, CEP152,
GCC2, CDC37L1, GABRA2, GPR137B, NRBF2, ZNF235, FKBP14, NOTCH2NLA, RNF103, EIF1AX, ZNF273, GRM3, TTC21B, ALDH4A1, THUMPD1, LPIN2, RGS7, HECA, LEMD3, KDM7A, PATJ, KLHL9, ZNF770, FBXO3, RPSA,
SHCBP1, SPATA7, CENPQ, LPA, FANCI, PDS5B, TRAPPC2, GAN, RYR3, WNK1, RB1CC1, DDI2, ZNF84, GPR85, KIF5C, RPS18, ANGPTL4, EIF2AK2, MYD88, PPM1A, ZFYVE16, CCT6B, FRYL, CEP97, FAM111A,
KIF13A, CKAP2, RBM5, KCNJ4, SQOR, MLNR, MTMR9, PEX11A, NSUN5P1, CDK13, ZMYM2, BCHE, GNRH1, CDK2, USP15, GNMT, JAK2, RPS4X, SNX13, IL13RA2, CRYBB2P1, PLEKHM1, MAP2K4, SLC31A1, FARP2,
HOXD13, ZNF74, OR11A1, POLR2J4, ZFC3H1, FAAH, ZNF266, RAD54L2, PCDHB8, GABBR1, STEAP1, USP29, PPP4R3B, TRIP4, CDK7, ZNF107, SLC2A11, ZNF471, FCF1, ADGRG6, CBLL1, IDS, RAD51AP1, CFAP43, KIAA0753,
APOD, TRPC6, GTPBP10, FBXL7, NDP, HYOU1, ADAM22, ARHGAP32, BZW2, NUDT11, TGS1, RPS23, TOP3B, VPS39, PIKFYVE, UPF3B, WASF3, BTBD8, MORC2, SPAST, YEATS4, RPS15, FBXO5, ADGRA3, RINT1,
RPL27, FOXJ3, SKIL, RFPL1S, RPGR, ISG20

Decreased expression (298):
MYL9, CD207, RBMS3, DMAC2, STAC, ST7L, BCKDHA, MRPL12, ASAP2, MILR1, CCL21, TRIM16, GAST, USF2, FBXW10B, TMSB4Y, PRB3, TTLL1, CCL19, TM9SF4, MSRB2, C8orf33, ARFIP2, IKZF4, FIBP,
TNK1, PADI1, TADA3, UTP20, PCDH12, EDA2R, LAX1, CRYBB3, VASH1, ST3GAL4, SARS2, SELENOW, CD1A, NDUFS8, PJA1, HSD17B8, KRT16, WDR1, RNASE6, GAMT, DNASE1L3, PRMT1, DAPK2, LILRA4, KLF12,
HIVEP3, CUEDC2, ALG8, AQP6, FAM107A, RFXANK, TBC1D29P, S100A7, TRMT112, PAOX, NUDT3, DBP, ARL6IP4, KLF15, PTCH2, KIF1C, SPRR1A, GPX1, ILRUN, TIMM50, HLA-DQB2, TBX6, LSM4, ICAM3, GADD45GIP1,
PTPRCAP, ARPC4, GLRA2, TAF10, RAB3IL1, CTNNA3, PVR, SPRR1B, KRT6B, TSR2, SNX17, DCPS, WDR18, APOA4, LAPTM4B, ZDHHC24, TSR3, GATB, RAD23A, EYA4, HCN2, CCDC68, BANK1, MVP, ZFP36,
NUP62, SLC66A1, SPRR2B, LRRC61, TENM4, CFAP70, ZPR1, PTPN6, GATD3, RAP1GDS1, PPP2R1A, ADH1C, HES2, C12orf43, PDSS2, PCBP4, DUOX1, ADRA2B, EHD2, LASP1, RNF220, POLR3D, FGF21, DMBT1, SLC1A7,
CNGB3, GJD2, RNASEH2A, SYNPO, UXT, MRAS, FARSA, TMEM131L, IFITM3, NISCH, AP1M2, ATF6B, COL4A1, MTMR2, SLC28A1, HUNK, TRMT1, AKT2, PRB1, CDK9, LSM12, SDR39U1, SPIDR, AMELY, OLFML2A,
ARL2, FGF17, PTP4A3, GPR45, MYF5, C7, CD53, B4GALT7, SPTBN1, TRIP6, GIMAP6, MPP3, BRMS1, AKIP1, PRDM16, CHMP2A, HMHB1, ACTR1B, UQCC1, ULBP1, HSD17B3, PRR4, SLC6A13, THAP12, OR7C1,
ETFB, EXOSC5, HNRNPL, CEACAM5, KCNQ1, CPSF4, NTF3, MEA1, U2AF2, THNSL2, KRT75, HTR5A, ABCB11, CDK6, RNLS, CSF1, MAP3K19, PIGK, FMO4, LYRM4, DDX49, TUBA4A, PPM1G, LMX1B, RUVBL2,
PTPA, COG7, VPS52, DBH, SCNN1G, PFN1, SNRNP40, ANXA6, PDE7B, CARTPT, NTS, SENP3, DNAH2, PAK4, HS1BP3, MAPRE3, WSB2, PRSS53, CNPY3, THBD, STX10, GJA8, PFDN6, DDX31, THRAP3,
KCNC4, CXCR4, PRMT5, RAB1B, BCCIP, MAL, FLOT1, C19orf53, CAPNS1, CUTA, PLA2G4C, FBL, GBP1, TRPC2, SPAG7, NRCAM, ZFPL1, RNF126P1, NEUROG1, POMGNT1, KRT6A, CACFD1, NNMT, FFAR3, OR1D2,
CAND2, ERCC2, SPATA20, P3H3, NXT1, PIGO, BBS1, MRPL11, CHRNG, RBPJL, RGS5, NDUFB7, RRAS, SLCO2A1, ADAMTS8, INSL3, KEL, SLC12A8, TAGLN, ROBO3, ST6GAL1, CCDC28B, GP2, TOR4A, BABAM2,
CD82, MLX, DENND2B, PRB4, RSAD1, RRP9, NFE2L1, SUMO3, NAA15, PSEN2, RFTN1, NPR3, AK1, PGLYRP4, INO80D, IL24, FRS3, CDKAL1, TOMM20, DHRS12, RRAGB, UBE2M, FTL

Gene list: BRD-K46308702
